# BRD-K05804044_AZ-628_A375_24_h_0.04_um

Organism: Homo sapiens
Source: Harmonizome dataset LINCS L1000 CMAP Signatures of Differentially Expressed Genes for Small Molecules
Set type: small molecule perturbation
Association: gene-small molecule associations by differential expression of gene following small molecule perturbation
Measurement: gene expression by L1000 assay

Increased expression (181):
TRIM2, PBX1, TMED10, H1-2, PTCH1, SLPI, CYBA, GPX1, REEP1, RETREG1, MSRB2, GSTA4, PGGHG, SPATA20, CCND2, TAGLN, IGFBP6, OLFML2A, MAGED2, SLC27A6, RBP1, ERBB3, CAPN3, CFI, WIPI1,
H2BC5, MATN2, AHNAK2, PDIA3, HLA-DQA1, TPD52L1, FADS1, DCN, CITED2, DHCR24, MVP, HMGN3, DDR2, DKK3, GSTA1, ADIRF, VTCN1, LUM, IL6ST, HMGCR, COL5A1, PDCD4, QPRT, GSN, GPM6B,
CP, MXRA5, MYLK, HSPA2, GABARAP, RGS1, ACTA2, S100A4, ORAI3, VCAN, NIPSNAP1, NDRG2, FEZ1, TRIM22, NCAM1, BEX4, MTUS1, YPEL5, PLEKHB1, GPX3, AOPEP, WDR45, PLAAT4, ADD3, ASPN,
H2AC6, LY96, GSTP1, MYO6, EPHX1, COLEC12, CCL2, ATP1B1, KRT19, CLIC3, CDH11, AQP1, KRT14, PLAAT3, SULT1A2, SOX2, SULT1A1, ENPP4, PRKCD, TCN1, SLC2A10, COL21A1, MEIS1, SLC26A2, PTGS1,
DECR1, SYNPO, PRAF2, PFN2, MAGED1, IRF9, ADH1B, MEF2C, SLC24A3, C3, CAV1, NUPR1, ST6GALNAC2, OLFM4, NRCAM, VASH1, ANXA9, PRSS23, PIK3R1, WSB1, GOLGA8B, ITPRID2, PDGFD, ALDH1A1, IGFBP5,
TMT1A, MGP, RARRES2, OSBPL9, HLA-DQB1, FNBP1, CRYAB, BEX1, LHFPL6, PPP1R3C, SYNM, DAB2, PTN, MAF, TOX, HLA-E, LANCL1, FOXO1, C14orf132, JUP, DDR1, FDXR, SERPINA5, DDB2, ISOC1,
IGFBP2, NHERF1, ZCCHC24, DNAJB2, VAT1, PYGL, SVIL, ARMCX6, MINDY1, SYT11, ERBB2, STON1, SELENOP, TNS1, SERPINB9, TNS3, 1060P11.3, CSRP1, ALDOA, POLD4, BTG2, HCFC1R1, AKR1C3, CYFIP2, DBI,
NPC2, SCD, TUBA1A, TAX1BP3, EFNA1, COL1A2

Decreased expression (114):
DSP, DUSP2, MOK, WSB2, AGTR1, FABP5, HSPH1, TFRC, FKBP11, TFF1, NOP16, EPHA2, HMGA2, GAL, ECT2, NR1H2, CST1, SLC29A1, NOLC1, CCDC86, SLCO4A1, PSMD9, YRDC, ARL4A, PHLDA2,
PDHX, PPIF, STX1A, HSPA8, IPO7, MRTO4, RRS1, UAP1, CDC6, RFC3, MSH2, DKK1, SHB, WDR43, CDC25A, NFE2L3, ENO1, DEK, CCND1, AQP3, MCM4, HMGA1, EFHD2, NRGN, SLC35F2,
MELK, EZH2, SYNCRIP, DKC1, SLC20A1, COL4A1, PBK, CDK2, SEH1L, MICAL2, BUB1B, MME, BNIP3, ENOPH1, TMPO, TUBB2A, SPRY2, DTL, MAFF, HSP90AB1, PLAUR, TFF3, SACS, PCSK1, MMP12,
EIF5A, POLR1G, PCOLCE2, CXCL1, TYRP1, IER3, HSP90AA1, SLC16A1, TCTN1, SPRY4, ENC1, EIF1AX, CEMIP2, COL4A2, RAN, BAG3, CXCL8, PNP, MCM6, HSPD1, MTHFD2, GCH1, DUSP4, TRIP13, ST14,
UTP18, BPHL, TMEM158, RRM2, INHBA, SLC39A8, H2AZ1, PUS7, FOSL1, PAICS, FEN1, USP1, CHORDC1, ITGB5
